LJP008 A375 24H-rocilinostat-1.11
Homo sapiens, Enrichr library LINCS L1000 Chem Pert

Set type: genes differentially expressed after treatment with a drug or compound
Resource: https://clue.io/

Up-regulated or higher (36):
ABCA8, ADH1B, AKR1B10, CD24, CEACAM6, DEPTOR, DHRS2, DLK1, F3, FABP1, FLRT2, FUT8, HP, IFI16, KRAS, LCN2, NEAT1, OLFM4, PEG10, PLA2G2A, PLS1, RBP1, RBPMS, RFTN1, RGS2,
SERPINE2, SFRP1, SGCE, SRPX, SST, TFPI2, TGFBR2, TPD52L1, UCHL1, WT1, ZFP36L1

Down-regulated or lower (28):
ABAT, ADI1, ATF5, BPHL, CADM1, CEP15, COL10A1, COL5A2, CYP1A1, CYP1B1, GATA3, H2AC6, H2BC12, HERPUD1, INHBA, MSMB, NOSIP, POSTN, PTPRN2, RRM2, S100A7, SCD, SLC5A6, SPR, SULF1,
TNFAIP6, TUBB2A, VCAN
